Organism: Homo sapiens
Source: Enrichr library LINCS L1000 Chem Pert
Set type: genes differentially expressed after treatment with a drug or compound
Resource: https://clue.io/

Up-regulated or higher (192):
CRISP3, TPD52L1, FOXO4, REEP1, CNN3, ACKR3, OSBPL9, DGLUCY, IRF9, TAX1BP3, ALDH6A1, MYLK, IFITM2, CRIP1, KRT19, PHF21A, PLAGL1, IGFBP5, MTMR11, MTSS1, GABARAP, ADIRF, DHRS1, IGFBP2, ATP9A,
NEAT1, FBLN5, NME3, SOX4, DKK3, LCN2, ACTA2, NRCAM, GPX4, SLPI, MAGED2, SCRG1, SPAG4, PIK3R1, ATP10B, CMC4, NIPSNAP1, SOX2, ME2, POLD4, HLA-E, PSME1, ALDH1A1, SORBS1, CDKN1C,
ATF3, RARRES1, SYNE2, NNT, NDRG2, GPX3, ST6GALNAC2, APOBEC3G, MEIS1, ADD3, MEF2C, TMOD1, SPATA20, KLHL24, C1S, GATA6, GPM6A, TSPAN31, CEACAM6, GALC, C1RL, FEZ1, WASHC3, GSTA4, DAPK1,
UCP2, TMEM134, LANCL1, RRAD, BEX4, NUPR1, DECR1, ANXA4, PDCD4, PHYH, ABCA8, PEG3, TRIM22, RABAC1, PLAAT4, ATP2B4, RPS4Y1, DBI, ZSCAN31, NDUFA2, CP, PYGL, GSTP1, CNN1, ERBB3,
CCDC92, FOSB, UCHL1, ABLIM1, GSN, SELENBP1, PGAP3, NSG1, ITPRID2, HSPG2, TRIP6, CLIP3, PDCD6, H1-2, PNRC1, MVP, H2BC12, MAGED1, CCND2, ERBB2, C3, MYO6, ALDH2, BEX1, VAT1,
F13A1, DPYSL3, APOD, CKB, BTG1, CRYAB, TPGS2, SECISBP2L, TAGLN, CYFIP2, RETREG1, MXRA7, CYBA, SDHC, JUN, MAOB, SCGB1A1, ORAI3, ATP1B1, CEACAM5, OLFM4, GSTA1, CCNG1, RARRES2, HMGN3,
CLU, SH3BGRL, PLEKHB1, TPM2, COL1A1, DCN, SLC67A1, DUSP1, PLCB4, H2AC6, ALDH3B1, H2BC12L, ID4, AQP1, METRN, NPC2, PTP4A3, IFITM1, QPRT, SCD, ANK3, FDXR, HCFC1R1, GBP2, YPEL5,
TNS1, PRAF2, PRAME, EFNA1, GAS1, OSR2, PBX1, SLC3A1, RNASE1, BTG2, SUCLG2, SULT1A1, LAMB2, DES, CAPN3, COL21A1, LXN

Down-regulated or lower (128):
ABCE1, ACSL1, ADGRL2, ALDH1A3, ANXA3, ARHGDIA, ATAD2, AURKB, BOP1, BRCA1, BZW1, CA1, CCDC86, CCNA2, CCND1, CCNE2, CD24, CD36, CDC25A, CDC6, CDCA4, CEMIP2, CENPN, CHEK1, CHORDC1,
COL13A1, COL4A2, DCLRE1C, DDX21, DEK, DKK1, DNAJA1, DPT, DSCC1, DTL, DUSP4, DUSP6, EFHD2, EGR3, EIF1AX, ENOPH1, EPHA2, ETV1, EXO1, FABP5, FEN1, FGL2, FKBP11, FOSL1, GAL,
GINS2, GINS3, GRWD1, GTPBP4, HBEGF, HSP90AA1, HSP90AB1, HSPA8, HSPD1, HSPH1, IER3, IGHM, IGL, IL1R2, IL7R, ITGB5, KCTD12, KIF18B, KRT18, LEF1, MAD2L1, MAFF, MAP2K3, MCM10, MCM4,
MCM6, MNDA, MRTO4, MSH2, MTHFD2, MYBL2, MYBPC1, NCAPD3, NOLC1, NOP16, NR1H2, NUP62, PAICS, PAX5, PCOLCE2, PHLDA1, PHLDA2, PLAUR, PLEKHJ1, PLPBP, PNP, POLE2, POLR1G, RAD51, RFC2,
RFC3, RRM1, RRM2, S100A9, SDC2, SEPHS1, SHCBP1, SLC16A3, SLC20A1, SLC43A3, SMCO4, SPRY2, SPRY4, SPTAN1, STX1A, SYNCRIP, TACC2, TCL1A, TFRC, TLR4, TMPO, TRAC, TRIP13, TUBG1, TYRP1,
UPP1, YRDC, ZNF331

Set: LJP008 A375 24H-PD-0325901-0.04
